# valproic acid_homo sapiens_gpl6883_gse26940

Organism: Homo sapiens
Source: Harmonizome dataset GEO Signatures of Differentially Expressed Genes for Small Molecules
Set type: small molecule perturbation
Association: gene-small molecule associations by differential expression of gene following small molecule perturbation
Measurement: gene expression by microarray

Increased expression (2165):
AAMDC, AARS1, AASDHPPT, ABCA1, ABCB9, ABCC12, ABCC5, ABCF2, ABCG4, ABHD17B, ABHD4, ABHD6, ABHD8, ABI2, ABI3BP, ABLIM1, ABLIM3, ABTB1, ACACA, ACAD10, ACAD11, ACAD8, ACADVL, ACAP2, ACAP3,
ACBD3, ACBD6, ACIN1, ACKR3, ACO1, ACO2, ACOT1, ACOT13, ACOT9, ACOX1, ACOX2, ACP1, ACSF2, ACSL3, ACSL4, ACTA2, ACTL6A, ACTR10, ACTR1B, ACVR1, ACVR1B, ADA, ADAM12, ADAM19, ADAM23,
ADAM33, ADAMTS14, ADAMTS9, ADAMTSL1, ADAR, ADAT1, ADCY3, ADCY6, ADCY9, ADD1, ADD3, ADGRA2, ADGRB2, ADGRF5, ADGRL1, ADGRL2, ADH5, ADIPOR2, ADIRF, ADM, ADNP, ADO, ADRA2A, AEBP1, AEN,
AFAP1, AFAP1L2, AFF1, AFF2, AFF3, AFF4, AFTPH, AGAP1, AGBL5, AGGF1, AGL, AGO1, AGPAT1, AGPAT5, AGTR1, AGTRAP, AHCYL1, AHCYL2, AHNAK, AIG1, AIRIM, AK3, AK5, AKAP11, AKAP13,
AKAP17A, AKIP1, AKIRIN1, AKR1A1, AKR1C2, AKR1C3, AKR7A2, AKR7A3, AKTIP, ALDH7A1, ALDOA, ALG1, ALKBH5, ALKBH7, ALPK1, ALPK2, AMD1, AMPH, AMT, AMZ2, ANAPC5, ANG, ANGEL1, ANGEL2, ANGPT1,
ANGPTL2, ANKFY1, ANKMY2, ANKRA2, ANKRD12, ANKRD17, ANKRD33, ANKRD34A, ANKRD46, ANKRD50, ANKS1A, ANO1, ANO6, ANO8, ANPEP, ANTXR1, ANTXR2, ANXA2R, ANXA5, ANXA6, AP1G1, AP1S1, AP1S2, AP2B1, AP2M1,
AP2S1, AP3B1, AP3M1, AP5M1, APAF1, APBB3, APCDD1, APCDD1L, APEX1, APH1A, API5, APLP1, APOE, APP, APPBP2, APPL2, ARAP1, ARAP3, ARB2A, ARCN1, ARF3, ARF4, ARF5, ARFIP1, ARHGAP1,
ARHGAP10, ARHGAP21, ARHGAP22, ARHGAP24, ARHGAP32, ARHGAP44, ARHGEF11, ARHGEF17, ARHGEF3, ARHGEF40, ARHGEF6, ARHGEF7, ARID3A, ARID5B, ARIH1, ARL1, ARL14EP, ARL3, ARL4A, ARL5A, ARL8B, ARLN, ARMC10, ARMCX2, ARMCX3,
ARMCX5, ARMCX6, ARMH4, ARPC1B, ARPC2, ARPC3, ARPC4, ARPC5, ARPP19, ARSA, ARSB, ARSI, ASAH1, ASAP1, ASAP3, ASB13, ASB3, ASB8, ASF1A, ASGR1, ASMTL, ASPH, ASS1, ASTE1, ASTN2,
ATF4, ATG14, ATG4A, ATG4B, ATL1, ATM, ATOSA, ATOSB, ATOX1, ATP13A2, ATP1B1, ATP1B3, ATP2A2, ATP2B1, ATP2B4, ATP2C1, ATP5F1A, ATP5F1C, ATP5F1EP2, ATP5MC2, ATP5ME, ATP5MG, ATP5MJ, ATP5PB, ATP5PD,
ATP5PF, ATP5PO, ATP6AP1, ATP6AP2, ATP6V0A1, ATP6V0A2, ATP6V0C, ATP6V0D1, ATP6V1A, ATP6V1B1, ATP6V1B2, ATP6V1F, ATP6V1G1, ATP6V1G2, ATP6V1H, ATP7A, ATP7B, ATP8B2, ATP9A, ATPAF1, ATRAID, ATRN, ATXN1, AUH, AUTS2,
AVPI1, AXIN2, AZI2, AZIN2, B2M, B3GNT1, B4GALNT4, B4GALT1, B4GALT4, B4GALT5, BAALC, BABAM1, BABAM2, BACC1, BACE1, BACE2, BACH2, BAD, BASP1, BAX, BAZ2B, BBLN, BBS1, BBS2, BBS4,
BBS7, BBX, BCAP29, BCAS4, BCAT1, BCDIN3D, BCHE, BCL11A, BCL11B, BCL2L1, BCL2L2, BCL3, BCL6, BCL9L, BCLAF1, BCOR, BECN1, BEND5, BEND6, BET1, BEX1, BEX3, BEX4, BHLHE40, BHLHE41,
BHMT2, BICD2, BICRA, BICRAL, BIVM, BKGD, BLCAP, BLOC1S1, BLOC1S4, BLOC1S5, BMAL1, BMERB1, BMF, BMI1, BMP2K, BMPR2, BNC2, BOD1, BOLA2, BORCS7, BPGM, BPHL, BPNT2, BRAT1, BRD10,
BRI3, BRK1, BRSK1, BSCL2, BSDC1, BTBD1, BTBD10, BTBD3, BTBD6, BTBD7, BTF3, BTF3L4, BTG1, BTG2, BTN3A1, BTN3A2, BZW2, C12orf57, C16orf86, C19orf53, C1orf116, C1orf122, C1orf216, C1orf52, C1orf53,
C1orf54, C1QTNF4, C1QTNF5, C1QTNF6, C1R, C1S, C2CD2, C2orf42, C2orf76, C3orf38, C3orf70, C5orf15, C5orf24, C6orf89, C7orf25, C8orf76, C9orf78, CA11, CA12, CA5B, CAB39, CACHD1, CACNA1C, CACNA1G, CACNA2D3,
CACNB3, CACNG7, CADM1, CADM4, CADPS, CALB2, CALCOCO1, CALM1, CALM3, CALR, CALU, CAMK1D, CAMK1G, CAMK2G, CAMKMT, CAND1, CANT1, CAPN1, CAPN5, CAPNS1, CAPRIN1, CAPZB, CARD19, CARHSP1, CASC3,
CASK, CASP4, CASP7, CASP9, CASTOR1, CASTOR3P, CBFA2T2, CBFB, CBL, CBLB, CBLN3, CBR4, CBX1, CBX4, CBY1, CCDC102A, CCDC106, CCDC112, CCDC136, CCDC167, CCDC184, CCDC25, CCDC28A, CCDC28B, CCDC6,
CCDC71, CCDC74A, CCDC8, CCDC85A, CCDC88A, CCDC90B, CCDC92, CCDC97, CCM2, CCNC, CCND2, CCNG1, CCNG2, CCNI, CCPG1, CCS, CCSER2, CCT6A, CCT7, CD109, CD151, CD248, CD276, CD2BP2, CD44,
CD47, CD63, CD81, CD82, CD99, CD99L2, CDC34, CDC40, CDC42, CDC42EP3, CDC42EP5, CDC42SE1, CDH11, CDH13, CDH17, CDH18, CDH24, CDK13, CDK14, CDK19, CDK20, CDK4, CDK5, CDK5RAP2, CDK5RAP3,
CDKN1A, CDKN2A, CDKN2B, CDKN2C, CDR2L, CDV3, CDYL, CEBPB, CELSR3, CEND1, CEP112, CEP162, CEP44, CEP68, CERCAM, CERS6, CES2, CETN2, CFAP20, CFAP68, CFDP1, CFH, CGGBP1, CGRRF1, CH25H,
CHCHD10, CHCHD2, CHCHD6, CHCHD7, CHD9, CHIC2, CHKB, CHLSN, CHM, CHMP1B, CHMP2A, CHMP2B, CHMP3, CHMP4A, CHMP5, CHN1, CHODL, CHP1, CHPF, CHPF2, CHRNA1, CHRNA9, CHST1, CHST10, CHST6,
CHST7, CHSY3, CHURC1, CIAO1, CIAO2A, CIART, CIC, CILP, CIPC, CIRBP, CKAP4, CKAP5, CKLF, CLASP2, CLCN3, CLCN6, CLCN7, CLEC11A, CLEC14A, CLEC16A, CLIC4, CLINT1, CLIP2, CLIP3, CLIP4,
CLK3, CLMP, CLN8, CLNS1A, CLSTN3, CLTA, CMBL, CMIP, CMTM3, CMTM4, CMTM7, CMTM8, CMTR2, CNFN, CNIH1, CNIH3, CNN2, CNOT2, CNOT3, CNOT6, CNOT7, CNOT8, CNPY2, CNPY3, CNPY4,
CNST, CNTN3, CNTNAP2, COA3, COA5, COG2, COG5, COG6, COL10A1, COL11A1, COL12A1, COL13A1, COL16A1, COL1A1, COL1A2, COL24A1, COL27A1, COL3A1, COL4A5, COL5A1, COL5A2, COL5A3, COL6A1, COL6A2, COL6A3,
COL7A1, COL8A2, COL9A2, COLEC12, COMMD3, COMMD5, COMMD6, COMMD9, COPA, COPB2, COPE, COPG2, COPRS, COPS4, COPS5, COPS7A, COPS7B, COPS8, COPZ1, COPZ2, COQ8A, COQ9, CORO2B, CORO6, COX16,
COX5B, COX6A1, COX6B1, COX6C, COX7A2, COX7B, COX7C, COX8A, COXFA4, CPD, CPE, CPEB1, CPEB2, CPNE3, CPQ, CPSF4, CPT1C, CPT2, CPVL, CPXM1, CPXM2, CRABP2, CRBN, CREBBP, CREBRF,
CREG1, CRELD2, CRIPAK, CRIPT, CRK, CRLS1, CRMP1, CROCC, CROT, CRTAP, CRY2, CRYBG1, CRYL1, CRYZL1, CS, CSAD, CSDC2, CSMD2, CSNK1A1, CSNK1G1, CSNK1G2, CSNK1G3, CSNK2A1, CSNK2A2, CSNK2B,
CSPG4, CSRNP1, CSRNP2, CSRP2, CST3, CSTPP1, CTBP1, CTBS, CTDP1, CTDSP1, CTDSP2, CTDSPL, CTF1, CTH, CTHRC1, CTIF, CTNNBIP1, CTNNBL1, CTNS, CTSA, CTSB, CTSD, CTSF, CTSK, CTSL,
CTSO, CTSZ, CTTN, CTXN1, CUBN, CUEDC2, CUL1, CUL2, CUTA, CWC15, CWC27, CWF19L2, CXCL12, CXXC5, CYB5A, CYB5D1, CYB5D2, CYB5R1, CYB5R3, CYBRD1, CYFIP2, CYLD, CYP1B1, CYP26B1, CYP2J2,
CYP2U1, CYSTM1, CYTL1, CYYR1, D2HGDH, DAAM1, DAAM2, DACT1, DACT3, DAD1, DAP, DAZAP2, DBI, DBN1, DBNL, DBT, DCAF12, DCAF5, DCAF6, DCBLD1, DCBLD2, DCHS1, DCN, DCPS, DCSTAMP,
DCTN3, DCUN1D3, DCUN1D4, DDAH2, DDIT3, DDIT4, DDOST, DDR1, DDR2, DDX17, DDX5, DECR1, DEDD2, DENND10, DENND5B, DENND6B, DERL1, DESI2, DEXI, DGKA, DGKB, DGLUCY, DHRS1, DHRS7, DHX29,
DHX32, DHX40, DHX9, DIP2B, DIP2C, DISP1, DIXDC1, DKK2, DKK3, DLD, DLEU1, DLG4, DLK1, DLX1, DMTF1, DMWD, DNAJA1, DNAJB5, DNAJB6, DNAJB9, DNAJC10, DNAJC12, DNAJC13, DNAJC14, DNAJC18,
DNAJC19, DNAJC24, DNAJC7, DNAL4, DNASE1L1, DNASE2, DNM1, DNM3, DNTTIP1, DOCK1, DOCK10, DOCK11, DOCK6, DOK4, DOK5, DOP1A, DPAGT1, DPCD, DPF2, DPH3, DPH5, DPM1, DPM2, DPM3, DPPA4,
DPT, DPY19L4, DPY30, DPYD, DPYSL2, DPYSL3, DPYSL4, DR1, DRAP1, DRAXIN, DRP2, DSE, DSTN, DSTYK, DTX3, DUSP10, DUSP12, DUSP14, DUSP18, DUSP23, DUSP4, DUSP6, DVL2, DVL3, DYM,
DYNC1I2, DYNC2H1, DYNC2LI1, DYNLL1, DYNLRB1, DYNLT1, DYRK1A, DYRK1B, DYRK2, DYRK3, DYRK4, EAF1, ECD, ECE2, ECH1, ECM1, EDEM1, EDEM3, EDNRA, EEF1A1, EEF1AKMT3, EEF1B2, EEF1G, EEIG1, EEPD1,
EFCAB14, EFHC1, EFNA4, EFNB1, EFNB2, EFNB3, EFR3A, EFS, EGFLAM, EGR1, EGR2, EHBP1, EHD3, EHHADH, EI24, EID1, EID2, EIF1B, EIF2AK1, EIF2B1, EIF3E, EIF3F, EIF3L, EIF4B, EIF4E3,
EIF4EBP2, EIF4G2, EIF4G3, EIF4H, EIF5, ELAPOR1, ELF1, ELFN2, ELK1, ELK3, ELMO2, ELN, ELOVL4, ELOVL5, ELP2, EMC4, EMILIN1, EMILIN2, EML1, EML4, EMP1, EMX2, EN1, ENC1, ENOX2,
ENPP1, ENPP2, ENSA, ENTPD1, ENTREP3, EOLA1, EOLA2, EP300, EPAS1, EPB41L3, EPHA3, EPHA4, EPHX1, EPM2AIP1, EPN1, EPN2, EPS15, EPSTI1, ERCC1, ERCC5, ERF, ERGIC1, ERGIC3, ERLEC1, ERP29,
ERRFI1, ESD, ESYT2, ETFA, ETFB, ETFDH, ETFRF1, ETNK1, ETV4, ETV5, EVA1A, EVA1B, EVI5L, EVL, EXOC1, EXOC7, EXT2, EXTL1, EXTL2, FAAP20, FABP4, FABP7, FADS1, FADS2, FAF1,
FAF2, FAH, FAHD1, FAIM2, FAM107B, FAM110B, FAM114A1, FAM117B, FAM131A, FAM168B, FAM177A1, FAM20B, FAM20C, FAM217B, FAM219B, FAM220A, FAM234A, FAM3A, FAM3C, FAM43A, FAM43B, FAM50B, FAM53C, FAM89A, FAM89B,
FAM8A1, FAN1, FAP, FARS2, FASTK, FBH1, FBLN1, FBLN2, FBLN5, FBN2, FBXL20, FBXL5, FBXL7, FBXO11, FBXO21, FBXO22, FBXO3, FBXO31, FBXO32, FBXO33, FBXO34, FBXO7, FBXO8, FBXW11, FBXW7,
FCGRT, FDFT1, FECH, FEM1B, FERRY3, FEZ1, FEZ2, FGD1, FGGY, FHIP2A, FHL3, FHOD3, FIBCD1, FIBIN, FIBP, FIS1, FJX1, FKBP10, FKBP1A, FKBP2, FKBP3, FKBP7, FLOT1, FLRT2, FLYWCH2,
FMNL2, FMNL3, FMOD, FN1, FNBP1, FNBP1L, FNDC1, FNDC3A, FNIP1, FOCAD, FOS, FOSB, FOXD1, FOXF1, FOXJ2, FOXJ3, FOXL2, FOXN3, FOXO1, FOXO4, FPR1, FRAS1, FRAT2, FRG1, FRMD4A,
FRMD6, FRS3, FRZB, FSAF1, FSTL1, FTH1P3, FTL, FTO, FTSJ1, FUBP3, FUNDC1, FUT8, FXR1, FYCO1, FYN, FYTTD1, FZD1, FZD8, G3BP2, G6PC3, G6PD, GABARAP, GABARAPL1, GABBR2, GABRE,
GALM, GALNT10, GALNT11, GALNT16, GALNT4, GALNT5, GAMT, GANAB, GAP43, GAPVD1, GAS1, GAS6, GAS7, GASK1B, GATAD2B, GATD3, GBA1, GBP2, GDE1, GDF15, GEM, GFPT2, GGCX, GGPS1, GHR,
GID8, GIGYF2, GJA1, GJB2, GJC2, GK, GLB1, GLCE, GLG1, GLI3, GLIPR2, GLMP, GLRX, GLRX2, GLRX3, GLT8D1, GLT8D2, GLYR1, GMCL1, GMPPA, GMPR2, GNA12, GNAS, GNB1, GNB5,
GNE, GNG10, GNG11, GNG12, GNG2, GNG5, GNG8, GNPAT, GNPDA1, GNS, GOLGA1, GOLGA2, GOLGA3, GOLGA7, GOLGA8B, GOLGB1, GOLM2, GOLPH3, GOLT1B, GON4L, GON7, GOPC, GORAB, GORASP2, GOSR2,
GPAA1, GPAM, GPATCH2, GPC1, GPC2, GPC4, GPC6, GPER1, GPNMB, GPR108, GPR137B, GPR162, GPR180, GPR68, GPRASP2, GPRASP3, GPS2, GPX4, GPX7, GPX8, GRAMD2B, GRAMD4, GRB2, GREM1, GRIA3,
GRINA, GRK4, GRN, GRSF1, GSE1, GSN, GSPT2, GSTA4, GSTK1, GSTM1, GSTM2, GSTO1, GSTT2, GTF2A2, GTF2E1, GTF2H5, GTF3C2, GTPBP8, GUCA1A, GUK1, GYG2, GYPC, GZMH, H1-0, H2AC6,
H2BC12, H2BC21, H2BC5, H3-3A, H3-3B, HADH, HADHB, HAND2, HAPLN3, HAPLN4, HAPSTR1, HAS2, HAX1, HBP1, HCFC1R1, HDAC3, HDAC8, HDGFL3, HEATR5B, HEBP1, HECA, HEPH, HERC1, HERC3, HERPUD1,
HES1, HEXA, HEXB, HEY1, HIBADH, HIBCH, HIC1, HIF1A, HIGD1A, HIGD2A, HINT1, HIP1, HIP1R, HLA-DMA, HLA-H, HLTF, HLX, HM13, HMBS, HMG20B, HMGCR, HMGCS1, HMGN1, HMGN4, HMOX1,
HNRNPA0, HNRNPH2, HNRNPUL1, HNRNPUL2, HOOK2, HOPX, HOXB2, HOXB3, HOXB5, HOXB6, HOXB7, HOXB8, HOXC6, HOXC8, HOXC9, HOXD1, HPF1, HPS3, HS1BP3, HSBP1, HSD11B1L, HSD17B14, HSD17B4, HSD17B8, HSPA12A,
HSPA2, HSPA4, HSPB6, HTR2A, HTRA1, HTRA2, IARS1, IBTK, ICMT, ID2, IDH1, IDH3G, IDI1, IDS, IDUA, IER5, IER5L, IFFO1, IFI16, IFI27L2, IFI44, IFI6, IFITM1, IFITM2, IFITM3,
IFNA8, IFNAR1, IFNAR2, IFNE, IFNGR2, IFRD1, IFT140, IFT25, IFT27, IFT43, IFT46, IFT52, IFTAP, IGBP1, IGDCC4, IGF1R, IGFBP4, IGFBP5, IGFBP6, IGFL3, IGIP, IK, IKBIP, IL10RB, IL13RA1,
IL1RAPL1, ILF2, ILK, IMPA2, IMPACT, ING2, ING4, INKA1, INSIG2, INSYN1, INTS3, INTS4, INTU, IP6K1, IP6K2, IPO8, IPO9, IQCK, IQSEC1, IQSEC2, IRF2BP2, IRF9, IRS1, IRS2, IRX2,
IRX3, ISCA1, ISCU, ISLR, ISLR2, ISOC2, IST1, ISY1, ITGA1, ITGA10, ITGA11, ITGA2, ITGA5, ITGA7, ITGAV, ITGB1, ITGB1BP1, ITGB5, ITM2C, ITPA, ITPKA, ITPKB, ITPR1, ITPR2, ITPRIP,
ITSN1, IVNS1ABP, JADE3, JAK1, JAM2, JAM3, JARID2, JMJD1C, JOSD2, JPT1, JTB, JUN, JUNB, JUND, JUP, KANK2, KANK4, KAT6A, KATNA1, KATNIP, KCMF1, KCNAB1, KCNC4, KCND1, KCNG1,
KCNIP1, KCNK2, KCNMA1, KCNMB4, KCNN4, KCNT2, KCTD10, KDELR1, KDELR3, KDM5B, KDM6A, KHNYN, KIAA0232, KIAA0319L, KIAA0513, KIAA1217, KIAA1549L, KIDINS220, KIF13B, KIF26B, KIF2A, KIF3B, KIF3C, KIF5C, KIFAP3,
KIFC2, KLC1, KLF10, KLF11, KLF12, KLF13, KLF9, KLHDC2, KLHL12, KLHL20, KLHL3, KLHL42, KLHL7, KLHL9, KPNA3, KPNA4, KPNA6, KRAS, KRT10, KRT17, KYAT3, L3MBTL1, L3MBTL3, LACTB, LAGE3,
LAMA2, LAMC1, LAMP1, LAMP2, LAMTOR1, LAMTOR2, LAMTOR3, LAMTOR4, LAMTOR5, LANCL1, LAP3, LAPTM4A, LAPTM4B, LARGE1, LARP6, LBH, LCMT1, LDAH, LDB2, LDOC1, LEF1, LEPROT, LEPROTL1, LGALS1, LGALS3,
LGMN, LHFPL2, LHFPL6, LHPP, LIAT1, LIFR, LIMK2, LIMS1, LIPA, LITAF, LLGL1, LLPH, LMBR1, LMBRD1, LMCD1, LMO4, LMTK3, LOC401052, LONRF2, LOXL1, LOXL4, LPAR1, LPAR6, LPCAT2, LPIN1,
LPP, LPXN, LRBA, LRCH2, LRFN3, LRFN5, LRIG1, LRP1, LRP10, LRP11, LRRC1, LRRC14, LRRC15, LRRC17, LRRC28, LRRC32, LRRC41, LRRC49, LRRC4C, LRRC75B, LRRFIP2, LRRN3, LSAMP, LSG1, LSM10,
LSM12, LSM7, LSP1, LSS, LTA4H, LTAP1, LTBP3, LTBP4, LUC7L3, LUM, LY6E, LY6H, LY96, LYPD6, LYRM2, LYRM4, LYSMD2, LYSMD4, LZTFL1, LZTR1, M6PR, MACROH2A1, MAD2L1BP, MAEA, MAFB,
MAFG, MAGED1, MAGED2, MAGEE1, MAGEF1, MAGEH1, MAGOH, MALSU1, MAML1, MAMLD1, MAN1A1, MAN1C1, MAN2B1, MAN2B2, MANBA, MAP1A, MAP1B, MAP1LC3A, MAP1LC3B, MAP2, MAP2K4, MAP2K5, MAP3K12, MAP3K4, MAP3K7,
MAP4K3, MAP4K4, MAP4K5, MAPK1IP1L, MAPK3, MAPK6, MAPK7, MAPK8IP3, MAPK9, MAPKAP1, MAPKAPK2, MAPRE2, MAPRE3, MARCHF2, MARCHF7, MARCKS, MARCKSL1, MARF1, MATN2, MAZ, MBD1, MBD6, MBNL1, MBP, MBTPS1,
MC1R, MCEE, MCL1, MCM3AP, MCPH1, MCRIP1, MDC1, MDFIC, MDGA1, MDH1, MDK, ME3, MED16, MED22, MED28, MED29, MED8, MEF2C, MEF2D, MEG3, MEGF10, MEGF8, MEIS2, MEIS3, MEN1,
MEOX1, MERTK, METRN, METTL13, METTL23, METTL5, METTL9, MEX3B, MEX3C, MFAP1, MFAP2, MFAP4, MFAP5, MFGE8, MFSD1, MGARP, MGAT4B, MGMT, MGRN1, MGST3, MIB2, MICA, MICAL2, MICOS13, MICU1,
MIER1, MIMS2, MINAR1, MINDY3, MIPEP, MITD1, MKKS, MKLN1, MKNK1, MKRN1, MKRN2, MLEC, MLF2, MLLT11, MLPH, MMACHC, MMADHC, MMD, MME, MMP1, MMP10, MMP11, MMP13, MMP14, MMP2,
MMS19, MN1, MNT, MOAP1, MOCS2, MON2, MORF4L1, MORN4, MOSPD3, MOXD1, MPC1, MPDZ, MPRIP, MPV17, MPZL1, MRAS, MRC2, MRFAP1L1, MRGPRF, MRI1, MRPL13, MRPL16, MRPL17, MRPL18, MRPL20,
MRPL24, MRPL34, MRPL35, MRPL36, MRPL39, MRPL45, MRPL51, MRPS21, MRPS33, MRPS35, MRPS6, MSANTD4, MSC, MSMO1, MSRB2, MSRB3, MSX1, MTA3, MTCH1, MTCP1, MTFR1, MTMR11, MTMR3, MTMR4, MTNAP1,
MTPN, MTURN, MTX2, MTX3, MUM1, MVB12A, MVD, MVP, MX1, MXD4, MXRA5, MXRA7, MXRA8, MYCBP2, MYDGF, MYH10, MYH4, MYH9, MYL6B, MYL9, MYLIP, MYLK, MYO1B, MYO1D, MYOF,
MYPOP, N4BP1, NAA10, NAA20, NAA38, NAALAD2, NAB1, NAB2, NABP2, NADK2, NAGK, NAGLU, NAP1L3, NAP1L5, NARF, NAT14, NAT9, NAV1, NAXD, NBL1, NBPF10, NBPF11, NBPF14, NBPF9, NCALD,
NCAM1, NCAM2, NCBP2, NCK1, NCKAP1, NCOA1, NCOA3, NCOA6, NCOA7, NCOR1, NCOR2, NDFIP1, NDN, NDNF, NDP, NDRG1, NDRG2, NDRG3, NDRG4, NDST1, NDST2, NDUFA1, NDUFA10, NDUFA11, NDUFA12,
NDUFA13, NDUFA3, NDUFA8, NDUFAB1, NDUFAF1, NDUFB11, NDUFB3, NDUFB5, NDUFB6, NDUFB7, NDUFS4, NDUFS5, NECAP1, NEDD4, NEFM, NEK1, NELFB, NEO1, NES, NET1, NETO2, NEU1, NFE2L2, NFIA, NFIX,
NFU1, NFYA, NGDN, NHP2, NIBAN2, NICN1, NID1, NIM1K, NIN, NIPSNAP1, NISCH, NKD2, NKIRAS1, NKIRAS2, NLGN1, NLGN2, NME4, NME7, NMRK1, NNMT, NNT, NOA1, NOMO1, NOMO3, NONO,
NOP10, NOPCHAP1, NOTCH3, NOX4, NPAS1, NPC2, NPEPPS, NPHP3, NPL, NPR2, NPTN, NQO1, NR2F2, NRBP2, NRDC, NREP, NRP1, NSA2, NSDHL, NSF, NSG1, NSRP1, NT5DC2, NT5E, NTAN1,
NTF3, NTM, NTPCR, NTSR1, NUCB1, NUCB2, NUDT11, NUDT16, NUDT18, NUDT22, NUDT3, NUDT5, NUMA1, NUMB, NUPR1, NUTF2, NXN, OAF, OAT, OCEL1, OCIAD1, OCRL, OGFOD1, OGG1, OGT,
OLFM2, OLFML1, OLFML2A, OLFML2B, OLFML3, OPCML, OPN3, OPTN, OR7E156P, OS9, OSBP, OSBP2, OSBPL1A, OSBPL2, OSBPL3, OSBPL5, OSBPL6, OSBPL7, OSBPL8, OSBPL9, OSER1, OSMR, OSTC, OSTF1, OTUD5,
OXA1L, OXCT1, OXLD1, OXR1, P3H1, P3H4, P4HA2, PAFAH1B1, PAG1, PAGR1, PAIP2, PAK1, PALLD, PALM, PALM2AKAP2, PAM, PAMR1, PAN3, PANK1, PANK2, PANX1, PAPPA, PAPSS1, PAPSS2, PARD6G,
PARL, PARN, PARP16, PARVA, PBX2, PBXIP1, PC, PCBP1, PCCA, PCDH10, PCDH18, PCDH19, PCDH7, PCDHB17P, PCDHB2, PCED1A, PCGF1, PCMTD1, PCMTD2, PCNP, PCNX1, PCNX2, PCOLCE, PCOLCE2, PCSK7,
PDCD10, PDCD6, PDCD7, PDCL, PDE4B, PDE4D, PDE5A, PDE6D, PDE7B, PDGFC, PDGFD, PDGFRA, PDGFRB, PDIA3P1, PDIA4, PDIA5, PDIA6, PDLIM3, PDLIM7, PDPK1, PDPR, PDS5B, PDSS2, PDZRN3, PEBP1,
PEF1, PELI1, PELI2, PELO, PENK, PEPD, PEX1, PEX11B, PEX19, PEX2, PFDN5, PFKFB3, PFKFB4, PFKM, PFN2, PGAM1, PGAP1, PGAP2, PGAP3, PGD, PGF, PGLS, PGM1, PGM2L1, PGRMC1,
PGS1, PHC1, PHC2, PHETA1, PHF1, PHF12, PHF13, PHF2, PHF20L1, PHF21A, PHF23, PHKA1, PHKB, PHLDA1, PHLDA3, PHLDB1, PHPT1, PHTF1, PHYH, PHYKPL, PI4K2A, PI4KA, PI4KB, PIANP, PIAS2,
PICALM, PID1, PIDD1, PIGB, PIGC, PIGF, PIGH, PIGM, PIGN, PIGP, PIGS, PIGT, PIGY, PIK3C2A, PIK3C2B, PIK3IP1, PIK3R1, PIK3R2, PIM1, PINK1, PIP5K1C, PITHD1, PITPNC1, PITX1, PLPPR2,
PLPPR4, PLPPR5, POGLUT2, POGLUT3, POPDC1, QTMAN, RAB5IF, RACK1, RADX, RIMOC1, RMP64, RTL10, RTL6, RTL8A, RTL8C, RTRAF, RUSF1, SHFL, SIRAL1, SLC71A2, SMIM29, SNU13, STN1, SVBP, TAMALIN,
TASOR, TENT2, TENT5A, TLE5, TMEM131L, TMEM268, TRIR, VCF1, VMA22, VPS26C, WASHC3, WASHC5, WHRN, YJU2B, ZNG1E

Study: GSE26940
Link: http://www.ncbi.nlm.nih.gov/geo/query/acc.cgi?acc=GSE26940
